Organism: Mus musculus
Source: Enrichr library HDSigDB Mouse 2021
Set type: gene signatures collected for Huntington's disease research
Resource: https://www.hdinhd.org/

Genes (159):
Ociad1, Pitrm1, Sec22a, Wdr73, Glg1, Fubp1, Cbx5, Pfas, Scrn2, Atl3, Armcx2, Cog1, Hadhb, Xpa, Homer3, Atp11a, Trim28, Nts, Prepl, Acadvl, Rbm3, Psme2, Atp11c, Pcdhb18, Psmb6,
Tatdn1, Npm3, Arsb, Slc4a3, Dus2, Lrp1, Coq5, Stx12, Gprasp1, Acy3, Ankdd1a, Chdh, Golga2, Hmgcs2, Capg, Nacad, Chd3, Slc25a24, Igf2r, Dis3, Cnpy4, Ddx21, Mdm4, Rab21, Opalin,
Nde1, Trmt10c, Hsd17b4, Dhx57, Zcchc8, Tln1, Mrpl38, Elapor2, Snap91, Nagk, Hnrnph2, Naalad2, Itch, Samd14, Cep170, Aldh1b1, Flnb, Fubp3, Gsto1, Mri1, Plin3, Enpp6, Slc19a1, Vim, Endog,
Clic4, Gprasp2, Tmem43, Dnm2, Exd2, Dus3l, Hacl2, Dhx29, Shmt2, Lss, Prkra, Elfn2, Prkar2a, Ndufaf5, Hadha, Dixdc1, Nek7, Flnc, Snx1, Pcyt1b, Pck2, Bckdk, Smchd1, Asl, Fhl1,
F3, Abhd14b, Amacr, Gadd45gip1, Gnai2, Gfap, Gaa, Psma7, Gng11, Trip12, Dut, Macrod1, Dhodh, Sntb1, Mpp7, Mccc2, Metap2, Cntn6, Pcsk1, Elavl3, Mrpl15, Luc7l, Ring1, Tmem130, Pcbp2,
Gpsm2, Crip1, Tmem278, Rtn4ip1, Sec23ip, Mycbp2, Tspan15, Sod2, Ctnna2, Lcp1, Cyp7b1, Snd1, Arhgef4, Atp2a1, Acox3, Ggact, Dhrs1, Glrx2, Khdc4, Psme1, Pofut1, Dennd4c, Abcc8, Pmm2, Sh3bgrl,
Adnp, Tma16, Acad8, Eif2a, Adam10, Lmnb2, Fahd2a, Bcas1, Cers1

Set: Up-regulated Proteins In Striatum Of 10 Mon HD Q175 Mice Vs Q20 PXD006302
